Organism: Homo sapiens
Source: Harmonizome dataset Carcinogenome Chemical Perturbation Carcinogenicity Signatures
Set type: small molecule perturbation
Association: gene-small molecule perturbation associations by differential expression of gene following small molecule perturbation
Measurement: gene expression by L1000 assay

Increased expression (1000):
GSTZ1, CHMP6, SLC27A3, PRR15L, MCOLN1, HTRA1, CIAO3, TENT4A, TIMP2, TESK1, UBE2L6, SMIM40, GHR, PACSIN3, ETS1, IFNAR1, INSIG1, SOCS2, CHAC1, PPP1R13B, EDEM1, LCN2, NR1H2, FBXL12, FAIM,
PLA2G4A, NOTCH1, RFNG, SHB, EDN1, INTS3, FUT1, GFOD1, ATP11B, MSRA, HEBP1, LYN, PIK3CA, PLP2, PTPRK, ALAS1, SNX7, IL1B, FZD1, CCL2, ZNF589, PTK2B, TFAP2A, SH3BP5, CTSD,
TCEA2, ARNT2, H2BC21, GRB7, CTNND1, EGF, BAMBI, AMH, PTK2, RAB21, ALG12, NVL, MKNK1, FCHO1, ARL4C, TSC22D3, P2RX3, CPSF4, PRKX, DNMT3A, HERC6, STK10, THOC6, SH3TC2, CRELD2,
RHBDL1, CAB39L, ST3GAL5, SUPV3L1, CAPN1, GHRH, NOL3, OR10H1, DNAJC17, SYNGAP1, NCF4, RGPD1, TPRA1, DUSP4, BZW2, TBXA2R, EXD3, KIFBP, FKBP4, ZNF395, S100A4, ACVRL1, PTMS, ADRA2C, SLC6A11,
FGFR2, GPC1, WDR91, MGRN1, KIF26B, FAM246A, CXCR4, NGB, RTL8A, TNKS2, HSFX2, TCF7L1, GADD45A, MAPK8IP1, BICDL1, CPSF7, PCNA, LIN37, TRPV6, DFFA, DNAJA3, TERT, RAB11FIP2, ZNF141, IFT140,
PMM2, PPP2R5E, TAB1, CD9, PLA2G2F, DUSP11, NEUROG3, GPER1, ZFP36, MAPK12, GBX2, IL37, P4HTM, BCAT2, ARHGAP8, TES, NACAD, NHERF2, ROGDI, MEST, RIMBP2, UPB1, ZNF155, GHSR, CACNA1B,
SYP, CAPN11, ARMCX5-GPRASP2, PPP6R2, CUEDC1, ATPAF2, FSCN2, ABCA2, GRIK4, C8G, ZBTB3, PTPN3, NPDC1, IFT54, GNAT2, CPLX3, GALR2, SLC68A1, CCL27, SLC15A3, IQGAP1, INSM1, HUNK, ZBTB7C, STARD5,
ARHGAP22, ZNF358, PRH1-TAS2R14, MAMLD1, GJB5, OR51E2, VAX2, GTF2H4, C2CD2, ZBTB5, ZNF362, TTC23, NMUR1, INO80B, ELAC2, CEMP1, POU4F3, ASIC3, TRIM62, SLC52A1, VPS35L, ZNF74, ZNF500, PGP, TIAM1,
KLF8, ACTL6B, PTTG2, FRMPD1, CDK5R2, NMU, ELMO3, ASMT, CBARP, C5AR2, AANAT, RTN2, NEUROG2, AP3B2, ZDHHC13, PRDM9, ADGRG1, MPPED1, MYH13, CHST4, MYH4, TDRD12, UNC13B, MSI1, SOX1,
UNC13A, CPTP, IGSF3, CLDN14, PRKAG2, TP73, IL12RB1, HYI, PTPRF, TRPV4, RNLS, EPHA3, ARHGEF9, ANAPC2, POLL, KCNK5, RASL10A, SDC1, PGLYRP1, SLC38A2, JUN, DIPK1A, GABRB3, VAC14, TP53BP2,
CRMP1, ONECUT1, SERPINB2, KRT35, CSHL1, FAN1, ITIH1, OMP, SBDS, KCNS3, PCLO, KRT32, GUCY2D, SHISAL1, SLC10A1, TNFRSF8, CDK10, MYCL, E4F1, RUSF1, BAD, ALPG, BARX2, BTNL2, CRX,
TRIM2, KDR, IGFBP3, HSD17B6, PTGIR, MLLT1, NPAS1, CRISP3, MAP3K13, GPR87, POLR1E, DCTN1, GNL1, POLM, SLC26A1, PRSS16, CD200R1, CAMKV, SEPTIN5, ZFR2, RND3, CD44, ANTKMT, NR5A1, CCN5,
PRODH, AIFM2, DPP4, CREG1, BAIAP2, CORT, PSPN, QRSL1, TRAP1, ARHGEF4, LOC107987479, SWAP70, GPLD1, FAABTP, OPN1MW3, PLPPR3, DAGLA, LOC100652777, BIRC7, KRTAP2-3, PELI1, RPS6KA2, EYA3, WNT5B, CACNA1E,
ERVMER34-1, BLNK, ZNF133, PRKN, H2BC3, F11R, EMC10, CACNA1C, AIRE, TRIM46, OTUB2, BRS3, SCN5A, GDF3, IRF6, CHAMP1, LGALS13, RAG1, TULP3, RBFOX2, USP5, CHRNG, NOX3, BUB1B, NFKBIE,
PSG5, TIMM50, CYB561, PXDN, POU1F1, PHF13, APOL5, HTR3B, DGKA, B3GALT4, CCP110, CALY, ZNF682, KLK15, PLA2G4C, PACSIN1, SPINT1, CA7, ACOT13, KITLG, DNMT3L, RLN2, RFTN1, FEZF2, APOBR,
MAPK11, GAS2L1, ARMCX4, ZNF750, BLK, ATP10D, CHD6, PES1, TLX2, MIMS2, NEIL1, SLC6A12, RDH16, SNAPC4, SLC16A2, PTPN1, NDST2, ST7L, FSHR, GCNT4, YJU2, GALNT8, AMELY, JPH3, HABP2,
MAPK8IP3, OR1E1, DLX2, CERS4, SFTPD, ADRA1A, RBPJL, TAS2R13, SEMA3D, PPEF1, TBX1, POU3F3, RPS5, MAGIX, EMX1, DSG3, TBX6, HCFC1R1, EPN2, MKRN3, IKZF3, SH2D3C, CC2D1A, SIRPA, OR2B6,
MMP10, KIF24, WNT3, DNASE1L1, LRFN3, SPTLC3, SPATA31A3, AP1B1, HOXC13, CLCN7, MTNR1A, SREBF1, CCRL2, OR2H1, RFX3, CYP2C8, H1-4, POLH, ZNF132, GPR161, ANKS1B, ADH1A, KLRC4, GALP, GBA3,
RAC2, B3GALT2, EPN3, CLEC5A, RAG2, GRAPL, SLC17A4, CRIPTO3, RAPGEF5, BASP1, RASAL1, COQ8B, TAS2R3, TGM5, PRTN3, DOC2A, OR11A1, RBM8A, CRIP2, MPC2, SLFN12, SSBP2, KIAA1549L, GPR173, PRUNE2,
ZBTB17, ARMCX1, SQOR, ATOSB, CRABP2, MAG, GH1, RAD21L1, IMPG2, SMPDL3B, GRIN2C, CTDSPL, NCF2, RAB3B, PPIL6, SPATA17, DNASE1L2, ZNF804A, ZNF514, RNF25, HES2, CEP72, AIPL1, PLD2, HROB,
AKR1C4, MOSPD3, CALB2, NCS1, SGF29, STMN3, TBC1D2, CHRNB4, AFDN, MEF2C, TRAPPC6A, TAF5, PMAIP1, AHDC1, ONECUT2, FCN2, EML2, NKX6-1, KCND1, OCM2, CEP15, ENTPD2, SCGB2A1, SGSM3, MGAM2,
XAB2, SLC6A9, THAP4, TRPC7, TFR2, BFSP1, CMKLR2, H2BC14, SSTR5, CHRNA10, BNC1, PRKCE, SAMD14, ANXA9, TRPC4, ZNF235, ADGRG6, CAMSAP2, DOT1L, TAF6L, VPS16, ARHGAP11A, ANXA4, RANBP17, SPSB3,
SIGLEC6, TFCP2L1, SCN3B, PRDM14, SNCB, CACNA2D2, NT5E, ARHGEF16, SEMA6B, PRKCQ, VHL, TAS2R4, SMAD3, TBC1D8, PMCH, JAG2, RRH, NIPAL3, SPON1, MCOLN3, BFAR, PLXNB3, NXPH3, TBC1D17, NPY4R2,
PYY, FANCG, RNF146, CD200, KRT15, VAV3, PPIB, KCNH6, MYO15A, PARP6, DYSF, NRG1, CA1, PDE6H, MAGI2, POU3F4, UCN, TTLL1, PSME3IP1, ZNF549, DCAF13, STIMATE, DOP1A, EPB41L4A, ZNF345,
GPR37L1, PYDC1, BCL7A, FKBPL, E2F2, KIAA0930, CLEC10A, INSL5, CFAP43, TRIM49B, TP53AIP1, PALM, LRRK1, H2BC17, EXTL1, DNAH2, UNC5C, GABRA4, ITFG2, EPYC, VRTN, ANGPTL3, KIF22, RAB40A, RAB43,
ASB4, POU6F2, MEGF6, IL1R1, FAM90A1, WDR13, GH2, WRNIP1, B3GALT5, ACOXL, PNMA3, FLT1, SARM1, CYP2W1, KCNG2, F9, HS3ST2, NOSIP, TANC2, LOC124900193, ADRA1B, NELL1, ICAM5, TSC2, KMT2D,
OMD, TEX10, PARP11, SLC37A1, FRMD4A, MPG, INPP4B, STYK1, ALX4, DHX57, CHST1, FRS2, AMELX, CPNE7, ABCA7, CAV1, LINC02210-CRHR1, INTS1, WDR46, TREH, RABL6, ZDHHC11B, DTNB, ECHDC3, BRSK2,
IL36R, P2RX6, ABCB11, NMBR, NNAT, LRP6, STX4, CLDN8, BMP10, RAB3A, ALOX15B, NHLH2, HSD17B1, GNAT1, FETUB, ALOXE3, AQP8, TET3, PLCL1, CDSN, NDUFA7, LOC100996750, CLDN9, TOR1A, PRRG3,
CDIP1, G6PC1, GUCY2F, GATA3, ARMH3, UBXN1, EID1, GJA3, ZNF749, ELANE, POMT1, GPR68, SNPH, GABBR2, RTL10, PCDHB13, H2BC6, NANOS3, SPTBN2, CNTFR, GPR27, DRG2, KCTD17, CDC42EP1, CYP39A1,
SCT, DNAJC28, NXF3, CCDC134, CYSLTR1, TMEM214, ABCA12, SYT13, MAPK7, PLA2G7, AFF3, ANXA1, INSRR, CNTN5, KCNJ5, RGL2, NRDE2, MMAB, KHDRBS2, SLC1A2, CORO1A, F13B, PCGF1, PFKFB2, LRP2,
TLX1, KCNB1, ZBTB6, BARX1, SCN11A, TBX10, HOXA6, NANOG, GAL3ST1, MAPK4, TCIRG1, TRHR, VASH1, COBLL1, SCN2A, IL25, EPS8L1, ZNF257, DNAJB5, NOL6, CEBPE, SIGLEC8, CBR3, ZNF225, SLC2A11,
FCER1A, MFAP5, CAMK1D, FXYD3, MARCHF2, MT-ND5, GLRA3, ACKR3, NEUROG1, SLC27A6, KCNK13, CABP2, H1-1, CHRFAM7A, DCAF4, KRT3, ERN1, POU5F1, OPRD1, TAF1C, FAM149A, ADIRF, GRIN2B, ERC2, NOL10,
FICD, KCNB2, PRSS12, PCDHA3, SLC30A4, ASCL2, CLUL1, BCL9, CWH43, XIAP, MASP1, PLAAT2, SCRT1, ZNF557, ZNF287, SPATA7, GNRHR, RAB40B, CASKIN2, KRT5, TRO, HPSE, ETV2, RPUSD2, RCC1,
CNGA1, CHRNA4, CRYBB2, APCS, SPATA31C1, TRPC6, SCNN1A, MOGS, PGAP4, TLX3, SCN4A, MGAT4C, ZNF280D, HOXA3, APOBEC3F, ZNF688, IL3, PLCH2, SYN1, AFF2, TMEM40, FGF16, GPR6, KRTAP9-9, EMCN,
GPR132, SPAG8, SERPINB13, AUTS2, SYNE2, TULP1, BMP3, ADAMTS20, AVPR1A, CYP4B1, MTSS2, MX1, ATP8B3, ATRIP, TNFRSF11A, KCNQ4, OXT, WNT6, ANKRD37, DEFA4, SLC22A13, FGF21, CCDC144A, RFPL1, CPNE6,
BTBD8, SIX3, QPCTL, ZNF219, MUC1, HS1BP3, PRKCI, PPARD, GHRHR, RPS28, POU2F3, AZU1, ZNF668, FMO3, KIR3DL1, FRAS1, IL26, IRF9, DDX42, CCDC40, NHEJ1, RTN1, BCL11A, ETV3, TMEM8B,
ZNF415, LILRB5, ZNF768, SLC22A2, CCR9, HMHB1, SF3A3, ADRA2B, CALML3, IDO1, JHY, ATP1B4, LMBR1L, KCNC4, SNTG2, MAGEB3, CASS4, PADI4, HTR7, CDK5RAP2, SYBU, CD72, CDC42EP3, BTBD7, YIPF3,
TSC1, EIF2AK3, SSX1, CCL1, VGLL1, NPBWR2, PGLYRP4, RXRG, SPICE1, PID1, PRR14, S100G, NR1I3, TM6SF1, TEX12, KRT24, PRR14L, FPR3, MAGEB4, TMEM212, EML3, THPO, PSG6, TJP3, ARHGEF18,
TAS2R10, ARHGEF12, NTRK1, FOXD3, CA4, ZFPM1, SPTBN5, MICAL3, CSH2, ACSM3, PPFIA2, JMJD7, BARD1, TREX2, RAI14, H2AC7, MAT1A, ELAVL2, MS4A2, SH3GLB2, MOGAT3, TTLL7, HTATSF1, TCEANC2, BRWD1,
PPP4R4, SLIT3, ADARB2, AKAP13, PRSS22, CHORDC1, SNRPA, SLC2A4, RTL8C, PPP2R3A, MBTD1, PCDH11X, PPP1R37, ZNF613, ELOVL1, CEACAM8, TBC1D30, CDX4, GNAT3, EVPL, FOXB1, PRDM16, TMEM109, LAMB4, ALPL

Decreased expression (645):
SLC35F2, LDHD, ZDHHC6, ETFB, ISOC1, CHMP4B, LOC124907782, IARS2, MYC, GLOD4, YTHDF1, HEATR1, PSMB10, THAP11, CRTAP, BCL7B, LSM6, RFC2, PCCB, PLS1, ADO, CRYZ, FOXO4, GET1, GAA,
LAGE3, SDHB, SPAG4, UBE3C, CCNB1, CDK6, FASTKD5, PPP2R3C, BDH1, LRP10, ARFIP2, UBP1, SRSF9, MALT1, RRP12, ENOPH1, AKAP8, CDC45, STAMBP, RPS6KA3, B4GAT1, FKBP3, PLEKHJ1, HDAC2, ASCC3,
GLB1, NNT, EIF4EBP1, MKRN2, BUD23, TCEAL4, AKR7A2, ZBTB35, TIMM9, GTF2A2, RRAGA, CHERP, EAPP, CMC2, NFKBIA, PDIA5, ELAVL1, THAP12, CPVL, RELB, CDK1, TSKU, GTF2E2, WDR7, SH3D19,
AFG3L2, ERO1A, LBR, ARCN1, TMEM248, DNTTIP2, IQGAP2, PPP1CA, SCCPDH, EIF5, RTRAF, MNAT1, SUV39H1, MBNL3, DHX29, SLC25A40, CDKN3, CDC73, PSMG1, GMDS, MRPS16, DSG2, CLTC, PLAGL2, ARPC1A,
OXSM, ALG8, CSK, MAGED1, RNASE7, USP6NL, NIPSNAP2, TMX1, ZNF443, LRPAP1, THYN1, TRIP12, PPIC, ICAM3, ITGB2, CHPT1, PSMD10, FLNA, UGT2B28, TMCO1, CKLF-CMTM1, AMDHD2, LY86, FPGS, PLIN2,
TOMM34, SRRD, CCDC90B, GLRX2, DPM1, RAB22A, PIH1D1, SUB1, LYPLA1, PPA2, P4HA2, IDE, TMEM33, SSUH2, ITGAL, BLMH, PRMT3, SACS, TTC1, SLC39A4, TCTN1, EGR1, BST2, RBKS, COCH,
EIF4H, MRPS7, IER3, PROS1, SEC23A, MPZL1, MRPL19, KPNA4, ITCH, HADH, GPN3, NDUFC2, PSMA3, SYPL1, DCK, TBP, IFI30, LOC128031832, SDHD, COLGALT2, HAPSTR1, RXYLT1, ATF6, CARMIL1, DENR,
GOLPH3, NDUFB3, HAS2, JPT1, NUDT9, WTAP, STK25, YAF2, FBXO7, HACD3, KHDC4, WDR1, PGAM4, MTHFD2, CDH2, PLP1, ETNK1, TMEM147, RAB5IF, DLAT, CAPN7, ATP5IF1, CDK8, PPP2R2A, SLC30A9,
SGCB, GRWD1, STUB1, MGST2, MANF, DHRS7, DUSP14, MIS18A, RABGEF1, USP1, INPP5A, NEK4, MIDEAS, HSD17B10, DBF4, NFIL3, TNFRSF10B, SERPINA3, R3HCC1, OSMR, SAMHD1, E2F3, MRPS22, CALU, BZW1,
SKIC2, KANSL1, SRP54, ZNF143, MTHFD2L, RAB5A, RUVBL1, BPNT2, SCRN1, FZD7, SELENOW, SPHK1, AGO2, DBR1, EXOSC9, ASAH1, DIABLO, ZNF217, HOMER1, CHIC2, NLRP2B, TRIP13, KDM3A, TMBIM6, PIP4K2A,
UTP20, PTPN12, NHERF1, CTNNAL1, NEK9, PCBD1, TIPIN, GOLT1B, RSU1, RALB, IMPDH1, NIP7, CASP7, S100PBP, LRBA, MEX3C, ECHDC1, F2R, PRELID3B, NFS1, KRT10, TPM4, SLC19A2, IFT52, CAPZA2,
TRIB1, RBBP4, SNAPC1, RPP38, CDC42SE1, EGLN1, ADCY7, HDAC1, ODAM, ZNF83, CENPS-CORT, RPP40, MTTP, CLIC4, ANAPC15, POLA1, SF3A1, ATP6V1D, IFT25, SLC35B1, TBC1D3G, TMEM135, LYRM1, RELN, SHQ1,
TWF2, YWHAB, TRAPPC4, NRIP1, GCSH, RPAP3, C2CD5, PGM1, VAPA, NCOA6, TBPL1, RFK, NDUFC1, FER, TRAPPC3, LOC112694756, CYBA, GALNT10, RHOF, OTUD3, ADNP2, ATMIN, SOAT1, KIF2C, SCAMP2,
DHRS2, CEP76, MRPL39, GYS1, PRAF2, MICU2, PEBP1, PRNP, SCML2, TMEM14B, TFB2M, LYZ, PPID, GYG1, POLR1A, KIT, GOLGA8A, CD53, MOAP1, CRYAB, LIPT1, DHRS11, EIF4G1, CDC25B, MAGED4B,
ATAD2, BNIP3L, SYNGR3, SMG8, ATP6AP2, RPS27L, PLXDC2, SPATA2, UBA2, DDHD2, VPS28, APLP2, HACD1, PCMT1, RRP15, RPA3, PPP1R8, NUP98, PARL, ECHS1, CDK4, SLC39A6, TM4SF1, PTGES3, SLIT2,
HLA-DRB4, KLHL26, RBM15B, NARS2, ARL6IP1, FSTL3, CSE1L, BCL10, TSPAN3, RNASEH2A, DCTD, DONSON, KIN, SOX4, MXRA8, SSR1, TSNAX, ASTN1, RBM14-RBM4, MLEC, PUS7, RPL36AL, TFB1M, BLVRA, RALGAPB,
PITPNM1, GOLGA7, PSMC3IP, CD3D, BIRC5, ANKRD17, CTDSP1, VBP1, MRPS35, COMMD10, EIF4E, GGNBP2, HSD17B12, ANP32A, COLGALT1, PGRMC1, G3BP1, MACIR, SERF1A, COPS8, NXT2, NUP43, UIMC1, PIGT, ANXA7,
EIF3I, UBE2D1, YME1L1, HOMER2, DZIP1, BAG2, RPP30, UBE2K, OXSR1, PDHB, USF2, DNAJC10, NEDD8, ZNF747, F13A1, LYSET, CCL20, ETFA, RBBP7, CBFB, TOMM70, STAT3, TIMP4, CEBPA, AKIRIN1,
CDC20, SBNO1, CXCL8, TMED2, SLC7A5, C1S, PHYH, RANBP9, RNF187, MAP3K4, EMC6, PARP1, ZNF280A, RBM12, TM9SF2, CTNNB1, LSM4, LARS1, RNF34, RCOR3, PSMD9, AARS1, GUF1, RNF114, ABHD11,
DIO2, LIF, IGHMBP2, TOP1, MTREX, TSPYL1, PPM1H, GLIPR1, TACC3, ATP2B1, POP5, DSN1, LANCL1, DNM1L, NAE1, TESC, ACSS3, NPTN, RPS6KC1, SELENOF, ELOC, ATP6V0B, MYLK, PMP2, TXLNA,
KIAA0232, AGMAT, GCH1, SLK, RBM4, SNIP1, NDUFS1, MPC1, GSTM3, NLGN3, APOA1, RBM47, PTPRM, CLPX, HERPUD1, UROS, ZNF556, TFF1, ARMCX6, PJA2, ECI2, AACS, MSX1, ADGRE1, MELK,
SLC30A5, GRSF1, MKLN1, SASH3, SUCLG2, SEL1L3, ARHGEF6, RNF139, COMMD8, ASF1B, RCOR1, TSG101, YRDC, RNFT2, AURKA, ORMDL2, COPB1, MXRA7, EPRS1, CST3, MARCKSL1, TMEM50A, OLA1, MCUB, AIMP2,
POLR2D, MYCBP, CGRRF1, RNPS1, SPCS2, TMEM38B, MEAF6, HADHB, RCHY1, PHKA1, DIAPH1, GNB2, SHOC2, COG5, ALDOC, HNRNPF, IBTK, RAD51C, SLC39A14, PTP4A2, CD320, UCHL5, PTGDS, GNPDA1, TMED1,
MRPL42, MRPL12, CH25H, PCDHB11, HMMR, SENP2, SELPLG, SOCS6, ARPP19, ZNF106, SFXN1, CAB39, MS4A6A, EVL, AP1S2, GMEB2, CTTN, ATP5MJ, ABCE1, PTS, CRLF3, FGL1, PRKCB, CASP3, ODF2,
GATD3, SULT1A2, ENDOG, TSC22D4, AREL1, SLC52A2, MARCHF5, RNMT, CTSS, TARS1, WAPL, PFKP, PDGFC, DAZAP1, MAT2B, AIFM1, TCIM, CNRIP1, CLN5, KBTBD2, TDP1, ACTL7A, ADI1, CISD1, TBCCD1,
ALDH9A1, TPX2, SPATA6, SNX6, RHOT1, RBM7, TOR1AIP2, MUL1, RAB4A, GGH, MYL9, ANP32E, NDUFB2, ITGAE, PRDX4, EFHD2, DMAC2L, RAB27A, SPCS1, FAM50A

Set: CRCGN012_HEPG2_24H:D07
hexachlorocyclopentadiene 40.2 um perturbation at 24 h in HEPG2 (Carcinogenome)
